Set: Almonertinib (mesylate)_COLO 205
Species: Homo sapiens
Database: Harmonizome dataset Tahoe Therapeutics Tahoe 100M Perturbation Atlas
Description: Almonertinib (mesylate) perturbation in COLO 205 cell line (Tahoe Therapeutics)
Set type: drug perturbation
Association: gene-drug perturbation associations by differential expression of gene following drug perturbation
Measurement: gene expression by RNA-seq

Increased expression (100):
- MEIS2 (Meis homeobox 2)
- IFNGR1 (interferon gamma receptor 1)
- VMP1 (vacuole membrane protein 1)
- MYH9 (myosin heavy chain 9)
- ELF3 (E74 like ETS transcription factor 3)
- VCL (vinculin)
- DNAJC15 (DnaJ heat shock protein family (Hsp40) member C15)
- ZMYND8 (zinc finger MYND-type containing 8)
- BICRAL (BICRA like chromatin remodeling complex associated protein)
- B4GALT5 (beta-1,4-galactosyltransferase 5)
- PABPC1 (poly(A) binding protein cytoplasmic 1)
- CMIP (c-Maf inducing protein)
- FAT1 (FAT atypical cadherin 1)
- SPTBN1 (spectrin beta, non-erythrocytic 1)
- TRERF1 (transcriptional regulating factor 1)
- LPP (LIM domain containing preferred translocation partner in lipoma)
- SHB (SH2 domain containing adaptor protein B)
- ATXN1 (ataxin 1)
- OARD1 (O-acyl-ADP-ribose deacylase 1)
- HNRNPA1 (heterogeneous nuclear ribonucleoprotein A1)
- HLA-B (major histocompatibility complex, class I, B)
- CTNNB1 (catenin beta 1)
- ADAR (adenosine deaminase RNA specific)
- RBCK1 (RANBP2-type and C3HC4-type zinc finger containing 1)
- CYP3A5 (cytochrome P450 family 3 subfamily A member 5)
- ABHD2 (abhydrolase domain containing 2, acylglycerol lipase)
- PCBP2 (poly(rC) binding protein 2)
- SEPTIN9 (septin 9)
- NCKAP5 (NCK associated protein 5)
- RPL37 (ribosomal protein L37)
- PTPRF (protein tyrosine phosphatase receptor type F)
- MACF1 (microtubule actin crosslinking factor 1)
- SLC2A1 (solute carrier family 2 member 1)
- SCAPER (S-phase cyclin A associated protein in the ER)
- NRIP1 (nuclear receptor interacting protein 1)
- RPL26 (ribosomal protein L26)
- ITGA2 (integrin subunit alpha 2)
- EPS8 (EGFR pathway substrate 8, signaling adaptor)
- SORBS1 (sorbin and SH3 domain containing 1)
- DSCAM (DS cell adhesion molecule)
- NCOR2 (nuclear receptor corepressor 2)
- N4BP2L2 (NEDD4 binding protein 2 like 2)
- TPM3 (tropomyosin 3)
- MYO1E (myosin IE)
- CALR (calreticulin)
- BMP4 (bone morphogenetic protein 4)
- ST14 (ST14 transmembrane serine protease matriptase)
- IFI6 (interferon alpha inducible protein 6)
- RPL21 (ribosomal protein L21)
- MAN1A1 (mannosidase alpha class 1A member 1)
- RPS8 (ribosomal protein S8)
- B2M (beta-2-microglobulin)
- CHMP4B (charged multivesicular body protein 4B)
- ETV6 (ETS variant transcription factor 6)
- PADI1 (peptidyl arginine deiminase 1)
- DSPP (dentin sialophosphoprotein)
- EGR1 (early growth response 1)
- CD68 (CD68 molecule)
- YBX3 (Y-box binding protein 3)
- STK24 (serine/threonine kinase 24)
- ITCH (itchy E3 ubiquitin protein ligase)
- ARHGEF10L (Rho guanine nucleotide exchange factor 10 like)
- MKI67 (marker of proliferation Ki-67)
- DOCK1 (dedicator of cytokinesis 1)
- MYO10 (myosin X)
- GPRC5A (G protein-coupled receptor class C group 5 member A)
- RPS27 (ribosomal protein S27)
- TBC1D22A (TBC1 domain family member 22A)
- DSCAML1 (DS cell adhesion molecule like 1)
- ATP11A (ATPase phospholipid transporting 11A)
- MLPH (melanophilin)
- MYO5B (myosin VB)
- FOSL2 (FOS like 2, AP-1 transcription factor subunit)
- CTNND1 (catenin delta 1)
- EEF1G (eukaryotic translation elongation factor 1 gamma)
- MT2A (metallothionein 2A)
- HUWE1 (HECT, UBA and WWE domain containing E3 ubiquitin protein ligase 1)
- BTBD9 (BTB domain containing 9)
- UBAC2 (UBA domain containing 2)
- ACTN4 (actinin alpha 4)
- RBM33 (RNA binding motif protein 33)
- OAS3 (2'-5'-oligoadenylate synthetase 3)
- RPL28 (ribosomal protein L28)
- RPL23 (ribosomal protein L23)
- RPL13A (ribosomal protein L13a)
- PPP1R15A (protein phosphatase 1 regulatory subunit 15A)
- TMEM59 (transmembrane protein 59)
- TUFT1 (tuftelin 1)
- LRBA (LPS responsive beige-like anchor protein)
- MAP3K5 (mitogen-activated protein kinase kinase kinase 5)
- RPL18 (ribosomal protein L18)
- AKAP13 (A-kinase anchoring protein 13)
- SH3PXD2A (SH3 and PX domains 2A)
- IL20RA (interleukin 20 receptor subunit alpha)
- ABHD17C (abhydrolase domain containing 17C, depalmitoylase)
- PHC3 (polyhomeotic homolog 3)
- RERE (arginine-glutamic acid dipeptide repeats)
- GALK2 (galactokinase 2)
- STS (steroid sulfatase)
- JUP (junction plakoglobin)

Decreased expression (100):
- SCD (stearoyl-CoA desaturase)
- HSPA5 (heat shock protein family A (Hsp70) member 5)
- PARP14 (poly(ADP-ribose) polymerase family member 14)
- HSP90B1 (heat shock protein 90 beta family member 1)
- PERP (p53 apoptosis effector related to PMP22)
- GMDS (GDP-mannose 4,6-dehydratase)
- JUN (Jun proto-oncogene, AP-1 transcription factor subunit)
- MBNL2 (muscleblind like splicing regulator 2)
- FTH1 (ferritin heavy chain 1)
- RRBP1 (ribosome binding protein 1)
- LYZ (lysozyme)
- GCLC (glutamate-cysteine ligase catalytic subunit)
- FNDC3A (fibronectin type III domain containing 3A)
- EGLN3 (egl-9 family hypoxia inducible factor 3)
- INTS6 (integrator complex subunit 6)
- DNAJC3 (DnaJ heat shock protein family (Hsp40) member C3)
- FTL (ferritin light chain)
- PDIA3 (protein disulfide isomerase family A member 3)
- UGDH (UDP-glucose 6-dehydrogenase)
- ABLIM1 (actin binding LIM protein 1)
- VDAC1 (voltage dependent anion channel 1)
- COPA (coat protein complex I subunit alpha)
- ATP1B1 (ATPase Na+/K+ transporting subunit beta 1)
- RAB10 (RAB10, member RAS oncogene family)
- CANX (calnexin)
- RAB7A (RAB7A, member RAS oncogene family)
- NDRG1 (N-myc downstream regulated 1)
- FNDC3B (fibronectin type III domain containing 3B)
- TMSB10 (thymosin beta 10)
- P4HA1 (prolyl 4-hydroxylase subunit alpha 1)
- SLC38A1 (solute carrier family 38 member 1)
- LCN2 (lipocalin 2)
- H1-0 (H1.0 linker histone)
- MORF4L2 (mortality factor 4 like 2)
- DDX17 (DEAD-box helicase 17)
- HDLBP (high density lipoprotein binding protein)
- ARHGAP5 (Rho GTPase activating protein 5)
- MAP7 (microtubule associated protein 7)
- HNRNPC (heterogeneous nuclear ribonucleoprotein C)
- LMO7 (LIM domain 7)
- AGR2 (anterior gradient 2, protein disulphide isomerase family member)
- RHOBTB3 (Rho related BTB domain containing 3)
- ERBIN (erbb2 interacting protein)
- AP3B1 (adaptor related protein complex 3 subunit beta 1)
- EXT1 (exostosin glycosyltransferase 1)
- PLIN2 (perilipin 2)
- GCC2 (GRIP and coiled-coil domain containing 2)
- RIGI (RNA sensor RIG-I)
- FOS (Fos proto-oncogene, AP-1 transcription factor subunit)
- HM13 (histocompatibility minor 13)
- PTMA (prothymosin alpha)
- TSC22D2 (TSC22 domain family member 2)
- XRN1 (5'-3' exoribonuclease 1)
- ZCCHC7 (zinc finger CCHC-type containing 7)
- RABGAP1L (RAB GTPase activating protein 1 like)
- RBPJ (recombination signal binding protein for immunoglobulin kappa J region)
- NEBL (nebulette)
- NT5C3A (5'-nucleotidase, cytosolic IIIA)
- YWHAZ (tyrosine 3-monooxygenase/tryptophan 5-monooxygenase activation protein zeta)
- MX2 (MX dynamin like GTPase 2)
- ITGA6 (integrin subunit alpha 6)
- GOLGB1 (golgin B1)
- IARS1 (isoleucyl-tRNA synthetase 1)
- MYO6 (myosin VI)
- LMAN1 (lectin, mannose binding 1)
- ACBD3 (acyl-CoA binding domain containing 3)
- SEC31A (SEC31 homolog A, COPII component)
- COPB2 (coat protein complex I subunit beta 2)
- ZC3H11A (zinc finger CCCH-type containing 11A)
- TMEM263 (transmembrane protein 263)
- ARHGEF38 (Rho guanine nucleotide exchange factor 38)
- RAB2A (RAB2A, member RAS oncogene family)
- ARF1 (ARF GTPase 1)
- XAF1 (XIAP associated factor 1)
- TAS2R14 (taste 2 receptor member 14)
- GRK3 (G protein-coupled receptor kinase 3)
- RPLP1 (ribosomal protein lateral stalk subunit P1)
- SPDYA (speedy/RINGO cell cycle regulator family member A)
- SP100 (SP100 nuclear body protein)
- GOLM2 (golgi membrane protein 2)
- DIS3 (DIS3 exosome endoribonuclease and 3'-5' exoribonuclease)
- EIF2AK1 (eukaryotic translation initiation factor 2 alpha kinase 1)
- TRIM2 (tripartite motif containing 2)
- TRPM7 (transient receptor potential cation channel subfamily M member 7)
- MLEC (malectin)
- SEC24A (SEC24 homolog A, COPII component)
- SENP5 (SUMO specific peptidase 5)
- IFIH1 (interferon induced with helicase C domain 1)
- SETX (senataxin)
- RAB14 (RAB14, member RAS oncogene family)
- SREBF2 (sterol regulatory element binding transcription factor 2)
- BTG1 (BTG anti-proliferation factor 1)
- PIK3C2A (phosphatidylinositol-4-phosphate 3-kinase catalytic subunit type 2 alpha)
- ASH1L (ASH1 like histone lysine methyltransferase)
- NEDD9 (neural precursor cell expressed, developmentally down-regulated 9)
- NPAS2 (neuronal PAS domain protein 2)
- ARF4 (ARF GTPase 4)
- ARIH1 (ariadne RBR E3 ubiquitin protein ligase 1)
- COG6 (component of oligomeric golgi complex 6)
- TOP1 (DNA topoisomerase I)
